Multiplexed Absolute Immunpeptidomics Mhc GSE144373 1
Homo sapiens, Enrichr library RNAseq Automatic GEO Signatures Human

Study: GSE144373
Set type: genes differentially expressed between conditions of a GEO RNA-seq study

Up-regulated or higher (250):
A2M, ABCB5, ACSL4, ADAM11, ADGRG1, AHNAK, AHNAK2, ANXA1, ANXA2, APMAP, APOD, APOE, ASAH1, ATM, ATP13A2, ATP6V1F, BBS5, BTN2A2, C11orf96, CAT, CAV1, CCDC9B, CCN3, CCND1, CCPG1,
CD151, CD59, CD63, CERCAM, CHMP1B, CHPF, CHPF2, CLCN7, CLIP4, CRTAP, CST1, CST3, CTSA, CTSB, CTSD, CTSL, CTTN, CXCL1, CXCL8, CYB5R1, DHCR7, DPP7, DSTN, DUSP3, ECM1,
EEF1A1, EEF1B2, EEF1G, EGFL8, EMP1, EMP3, ENTPD6, EPHX1, ERGIC3, FCRLA, FKBP10, FKBP1A, FKBP9, FN1, FSTL5, FTL, FYB1, FYCO1, GAA, GDF15, GLMP, GNS, GPR107, GPR137B, GPR143,
GRINA, GRN, H2AC6, HLA-A, HLA-B, HLA-C, HLA-DRA, HLA-E, HM13, HSPG2, IGFBP7, ITFG1, ITGA3, ITM2A, ITPKB, KDELR3, KIAA0319L, L1CAM, LAMB2, LGALS3BP, LGI3, LIMA1, LIPA, LRP1, LUM,
LY6E, MAGED1, MAGED2, MAN2B1, MCAM, MCFD2, MELTF, MFSD12, MGAT5B, MLANA, MLPH, MOXD1, MT-CO1, MT-CO2, MT-ND5, MT-ND6, MTRNR2L1, MTRNR2L12, MTRNR2L4, MTRNR2L6, MTRNR2L8, MVP, MXRA7, MYEF2, MYOF,
NADSYN1, NCSTN, NIPSNAP1, NNMT, NPTX1, PAEP, PBXIP1, PCLO, PEA15, PEBP1, PLA1A, PLBD2, PLD3, PLEC, PLOD1, PLP1, PMEL, PODXL2, PON2, PRCP, PRNP, PROS1, PRSS23, PRUNE2, PSAP,
PTTG1IP, PYCR1, PYGB, PYGL, QPCT, QPCTL, QPRT, RAB17, RAB5B, RABAC1, RETSAT, RP11-726G1.1, RPL13, RPL13A, RPL18A, RPL21, RPL23, RPL26, RPL27A, RPL29, RPL31, RPL32, RPL37, RPL37A, RPL41,
RPL7, RPLP0, RPS11, RPS12, RPS13, RPS14, RPS18, RPS19, RPS23, RPS27, RPS29, RPS5, RTL8C, S100A1, S100A6, S100B, SCARB1, SCD, SEL1L3, SELENON, SELENOW, SEMA3C, SERF2, SERPINE2, SH3BGRL3,
SIAE, SLC11A2, SLC16A4, SLC16A6, SLC24A5, SLC25A6, SLC27A3, SLC38A10, SLC39A11, SLFN5, SND1, SNHG32, SPATA20, SPP1, SSR4, ST6GALNAC2, STAT2, SUMF2, SYNGR2, SYTL2, TCN1, TCTN3, TIMP1, TIMP2, TMC6,
TMED3, TMEM140, TMEM59, TMSB10, TNFRSF12A, TPCN1, TPP1, TPST1, TPT1, TRIM63, TRPM1, TSLIG3A, TSPAN10, TSPAN3, TSPO, TUBB2A, TYR, TYRP1, UBA52, UBC, VAT1, VEPH1, WARS1, WIPI1, ZDHHC11B

Down-regulated or lower (250):
ACTB, ACTG1, ADD3, AKAP12, ALYREF, ANLN, ANP32A, ANP32B, ANP32E, ARHGAP11A, ARL6IP1, ASF1B, ASPM, ATAD2, ATP1A1, ATP2A2, AURKA, AURKB, BAZ1B, BIRC5, BTBD3, BUB1, BUB1B, CACYBP, CAPN3,
CBX1, CBX5, CCDC88A, CCNA2, CCNB1, CCNB2, CCNF, CDC20, CDC25A, CDC42EP3, CDC6, CDCA3, CDCA5, CDCA8, CDK1, CDKN3, CDT1, CENPE, CENPF, CENPU, CEP55, CHAF1A, CHAF1B, CIP2A, CIT,
CKAP2, CKAP2L, CLSPN, DCT, DDX39A, DEK, DEPDC1, DHFR, DIAPH1, DLGAP5, DNMT1, DTL, DYNC1H1, E2F1, EIF4H, ELOVL2, ENO1, ESCO2, ESPL1, EXO1, EZH2, FAM111A, FANCI, FBXO5, FEN1,
FOXM1, FUS, G3BP1, GHR, GJC1, GMNN, GMPS, GTSE1, H1-0, H1-10, H2AX, H2AZ1, H2AZ2, HELLS, HJURP, HMGB1, HMGB2, HMGB3, HMGN1, HMGN2, HMMR, HNRNPA1, HNRNPA2B1, HNRNPA3, HNRNPAB,
HNRNPC, HNRNPD, HNRNPF, HNRNPH1, HNRNPH3, HNRNPM, HNRNPU, HNRNPUL1, HSP90AA1, HSPD1, ILF3, IPO5, IQGAP3, KHSRP, KIF11, KIF14, KIF18B, KIF20A, KIF22, KIF23, KIF2C, KIF4A, KIFC1, KNL1, KNTC1,
KPNA2, KPNB1, LBR, LDHA, LMNB1, LMNB2, MACROH2A1, MCM10, MCM3, MCM4, MCM5, MCM6, MCM7, MCMBP, MKI67, MSH6, MYBL2, MYO10, NASP, NCAPD2, NCAPG, NCAPG2, NCAPH, NDC80, NNT,
NPM1, NR4A1, NSD2, NUCKS1, NUCLEOLIN, NUF2, NUP153, NUP155, NUP205, NUP50, NUSAP1, PARP1, PBK, PCLAF, PCNA, PEG10, PHF19, PLK1, PNN, POGLUT3, POLE, PPM1G, PRC1, PRIM1, PRKDC,
PRR11, PSIP1, PTBP1, PTBP3, PTGES3, PTMA, PTTG1, RACGAP1, RAD21, RAD51AP1, RANBP1, RASD1, RBBP7, RBL1, RBMX, RFC3, RFC4, RFC5, RRM1, RRM2, SDC1, SERBP1, SET, SFPQ, SHCBP1,
SHISA2, SKA2, SLC25A5, SMC1A, SMC3, SMC4, SNRPB, SPAG5, SRRT, SRSF1, SRSF10, SRSF2, SRSF3, SRSF7, SSRP1, STMN1, TACC3, TCF19, TFDP1, TIMELESS, TK1, TMEM106C, TMPO, TOP2A, TPM4,
TPX2, TRA2B, TRIM28, TROAP, TTYH3, TUBA1B, TUBB, TUBB4B, TYMS, UBE2C, UBE2S, UBE2T, UBR7, UHRF1, USP1, VCAN, VOPP1, WDR76, WEE1, XRCC6, YWHAQ, YWHAZ, ZC3H13, ZNF704, ZWINT
